NLK knockdown 96h HT29
Homo sapiens, Enrichr library L1000 Kinase and GPCR Perturbations

Set type: genes differentially expressed after knockdown, knockout, mutation or overexpression of the named gene
Resource: https://clue.io/

Up-regulated or higher (300):
ABCD4 ACOT8 ACSBG2 ACTL7B ACVR2A ADAM30 ADAM5 ADAMTS6 ADCY10 ADGRF1 AKAP8L AKIRIN2-AS1 ALKBH4 ANO10 APBB1 ARNT ASB4 ASB7 ATP8B2 B3GALT1 BCL2L10 BMP6 BNIP2 BPY2 BRD7P3
BRD8 CABP5 CACNA1B CACNA1I CACNG5 CADM1 CADM4 CBLB CCDC88C CCIN CCN4 CCR8 CCT8 CD28 CD40LG CDK5R1 CDKN2A-AS1 CFAP74 CHRNE CHTOP CIB2 CLCF1 CMKLR1 CNNM2 COL8A1
CRH CRYBA1 CSF2 CSN2 CST8 CT62 CTAGE11P CTDSPL CYLC2 CYLD CYRIB DDO DDX28 DDX4 DDX43 DDX51 DGCR11 DKFZP434C153 DMRT1 DNAH17 DNAJB12 DPYSL4 DRD4 DYRK1B ECSIT
EDA EDRF1 EEF1A1 EIF3A ELK1 ELL ELOA ELOA2 ERC2-IT1 ESR2 FAM114A2 FAM182B FASLG FBXO22 FCN2 FGF22 FGFR2 FKRP FMO6P FOXC2 FRMD4B FRMD8 FUT7 GAGE1 GHR
GIP GIPR GLRA1 GNAI1 GP5 GP6 GPATCH3 GPR135 GPR176 GPR45 GRIK4 GRIK5 GVINP1 H2BC11 H2BC13 HCN2 HDAC2 HEBP1 HES2 HLA-DOA HLA-DRB4 HLCS HRH4 HS3ST3B1 HTR7
HUNK HYAL4 IFNA2 IFNA21 IGF1R IGHA1 IGLV6-57 IKZF1 IL10 IL1RAPL1 IL21 IL5 INPP4A ITGB3 ITSN1 JAK3 KCNK7 KDM1A KIF25-AS1 KIF26B KLF17P1 KLHL25 KRT3 KRT34 KRT84
KRTAP2-4 KSR1 LDHAL6B LILRA1 LILRB5 LIMD2 LINC01711 LINC02249 LOC100127972 LOC100129648 LOC100287483 LOC100507284 LOC100508797 LOC254896 LOC729164 LOC729799 LPAL2 LY6G6E MAGEB3 MAGEL2 MAPK1IP1L MATN1 MBL1P MCOLN1 MGAT5
MKRN3 MMP26 MSI1 MTHFSD MTNR1B MYCT1 MYF6 MYLK NABP1 NCLN NEURL1 NIN NOL10 NOSIP NSMAF NTSR1 NUDT7 NYX ODAD2 OLAH OPRL1 OR2H2 OR2J2 OR7A17 OR7C1
OR7E19P OTUD7B P3H3 PABPC1 PBX2 PCDHA10 PCDHB12 PCDHB3 PDCD1LG2 PDCD2 PDGFB PDHA2 PFKL PGK2 PHF8 PHLDB1 PIWIL1 PLCB2 PLSCR2 PPARD PRKCG PRO2012 PTCH2 PTPRJ QKI
RAB40A RAI1 RAPGEF1 RARB RASAL2 RBM26 RBMXL2 RCE1 RPL11 RPL13 RPL19 RPL22 RPL23A RPL39L RPS19 RPS6 RRS1 S100A5 S1PR2 SDK2 SHOX SIGLEC8 SKIC3 SLC38A7 SLCO1A2
SNTG2 SQSTM1 SSTR1 SSX3 SSX5 STAT2 STK11 SYMPK TAF6L TAOK2 TCP11 TEDAR TEX13B TEX41 TIAL1 TIAM1 TIPARP TLX1 TMEM121 TNFSF11 TP53AIP1 TP53TG5 TRAV8-3 TRBV10-2 TRMO
TRPV4 TUBA8 TXNL4B U2AF2 UBA52 UBQLN3 UNC5B USP16 VASP VAV2 VPS11 WAPL WDR70 ZFPL1 ZFR2 ZNF134 ZNF197 ZNF208 ZNF280B ZNF446 ZNF473 ZNF586 ZNF613 ZNF639 ZSCAN5A

Down-regulated or lower (300):
NCKIPSD, PHAF1, POU3F4, ITGAE, C1orf50, MKRN7P, YWHAH-AS1, LOC100507619, AGRP, POU6F1, MIA2, DNAJA3, RPS3A, WDR59, TOX4, GRK4, DLGAP2, CCKAR, SPATA6L, IARS2, DOP1B, RIF1, ST20, TUBD1, GPR21,
GDNF, AKIP1, TIMM17A, CANT1, RPL9, TECTA, ADRA1D, GON4L, FAM224A, THPO, GRIP1, SCAPER, GDF10, FARP2, PRAMEF11, DNAJC28, ZNF221, GPATCH4, RAB3GAP2, HTR1E, SHANK2, SIRT4, OGG1, LOC400084, AMELY,
RPL7A, ACSL6, USP22, PLAAT2, PRLH, STRN3, TBX5, MYO7B, TAFAZZIN, F10, ABCC6, SLC9A2, ZNF79, TREML2, AKAP5, KPNA1, BRCC3, H3C6, AKAP6, DRD3, MPL, ALDOAP2, TOP3A, EVI5, IL5RA,
CINP, TTC21B, CNGB1, EPHA5, SIRT3, DNAAF8, TAS2R4, IQCH, TIMELESS, MTMR8, CDKL1, ADGRB3, RGS6, RPS12, NSD2, NSDHL, RBFA, SPATA1, CDKL5, APBA3, TMEM109, SCNN1G, DLGAP1, IFT54, LOC145678,
MRPS14, CSPG5, NR2E1, NR2E3, GARNL3, ZNF692, ETV3, NACA4P, SLC67A2, LOC100507164, ZP2, PEX1, SCN7A, POLR2A, PBOV1, MED25, SPR, SLC18A3, NTN1, TCP10L, DGKQ, PTPN1, GJB4, FMO4, TNNI3K,
TBC1D30, CMAS, NTRK3, CYP2U1, LYZL6, ATP2B3, LGALS4, ITPK1, EPS15L1, ZPR1P1, APC2, LOC100134713, RPS6KA6, PTPN9, C5AR2, WNT6, KCNC1, SMIM8, MOS, GPR50, MED8, LOC157562, RPLP0, TTC22, HTR2A,
KRT19P2, MECP2, XYLB, RPS24, RFC1, IKBKG, ATF7IP, SIRT5, UBE2O, BTNL2, CHRNB4, FOXL1, CPT2, DGKE, OSGIN2, FSCN2, MOGAT2, IFT25, LOC647070, FAM13C, ZIC4, FLJ13224, SRGAP3, EPM2A, INPP5J,
HTT, SHH, USP53, GOLT1B, XPNPEP3, ZSWIM1, GAPDH, ADRA1B, FAM86C1P, NOP14-AS1, HAUS7, TLX2, NPY2R, SNX29P2, TRIM58, RNF123, EEF2KMT, MTRF1L, TRPM3, APC, MASP1, SCN8A, NDST4, MYCNOS, TAF4,
HECW1, ACTB, LETM1, C19orf73, ADAM22, HYAL3, ARHGEF26, CCDC40, SUZ12, EPHA1, VPS33B, PAPOLG, MCM3AP, TAF7L, ZNF460, CDADC1, CEBPB, GPR31, FAM193A, DGKG, PHF24, ERCC4, KLHL35, CIAO1, FCGR1A,
COX10, TRPC7, CAMK2A, CYP2F1, VAPB, AMOT, CNKSR2, RAP1GAP, NSUN7, GOLGA2P5, LBX1, DOCK5, KLHL1, INSRR, DOC2A, HCRT, GNAT2, ZNF839, TECPR2, DMC1, ALX3, TBX10, PARD6B, HNF4A, NELFA,
GNAO1, MRPS18C, RNF185, PAX3, RPL21, ABCC9, H2BC15, MYEF2, CYCS, TMLHE, TEDC2, GRIA3, HTR1D, ANKMY1, GJA9, XKR8, ADCY1, DLX4, LMX1B, TRIM10, TUBGCP4, NEUROD4, P2RX2, SMARCAL1, TRNAU1AP,
YIPF4, PPARA, CLN6, CFL1, PKD2L2, KCNV1, SYN3, ADCK2, MT4, GPR107, ZCCHC4, CALM2, ARHGEF12, ATXN7L1, OPRK1, SSTR4, SPRED2, MMACHC, PRO2964, AMELX, CDK13, IDS, DNPEP, CDH20, KIAA0408
